Organism: Homo sapiens
Source: Enrichr library LINCS L1000 Chem Pert Consensus Sigs
Set type: genes differentially expressed after treatment with a drug or compound
Resource: https://maayanlab.cloud/sigcom-lincs/#/Download

Up-regulated or higher (249):
DHRS2, ZNF611, LAPTM5, RHOBTB1, ZDHHC7, MARCKSL1, SCGB1A1, KRT19, SS18, RNF167, SYNPO, ESR1, CHRDL1, GINS1, MN1, AOC3, MKI67, ITGAV, ZNF423, MCL1, SPARC, TGM2, ADAM10, ALDH1A3, GRK5,
C3, SSR3, IGF1, EIF5A, RPP38, TKT, LSM8, SORL1, SHB, DICER1, CCN5, SEPHS1, CFD, ID1, DNMT3B, TTC3, ITGBL1, RPS4Y1, ZNF43, IGLL1, PRKCD, RAB13, ZNF574, RFC3, NRIP1,
GPX2, CYP4B1, PLAC8, ADA, GUCY1A1, SFRP4, CFI, MYH10, RIPK4, SVIL, AKAP12, SMAD6, PIK3R1, RSL1D1, RRS1, BPIFA1, C7, XPO7, THAP11, HTR2B, LCK, EFNA5, AKR1B10, SUPT20H, GRWD1,
TCFL5, PRKDC, TBC1D2B, GNPTAB, EPCAM, AKR1C3, TACSTD2, OGFOD1, TIMCC, PTGIS, ITSN1, TMEM131L, USP7, SYNM, SCUBE2, CDC6, KRT13, JADE2, AMIGO2, BCR, CDC25A, TNS3, NLRP2, ADRB2, HCLS1,
FN1, SET, MRPL57, EEF1D, OGN, BCL2A1, SRRM1, CSRP1, HAUS2, PDGFRL, GATA3, SH2B2, PARP4, SCNN1A, S100A2, ADGRE2, S100A9, GNAS, COCH, TSEN2, CDC20, LYN, KDM1A, MAGEA3, MAGEA6,
SEMA4C, CLMN, IFI16, KIAA0753, RAB5C, EIF2S3, ALCAM, ZNF217, TPD52, DIP2A, FBLN1, JCHAIN, PHLDA3, CHST15, NOP56, ACTA2, THBS1, TSKU, ATP8B1, CPA3, LSP1, RIN2, COL4A6, MCM4, MCM3,
SPRR1B, ADH1B, ADORA2B, ZC3H4, MECOM, MYB, CASP2, ZNF721, KRT18, MPO, NR2F1, ARFGEF1, HNRNPA0, LAMB1, AUTS2, MSH6, AKR1C2, GALNT6, MSMB, G6PD, TMPRSS4, PRDX2, COL14A1, ARID1A, CYP1B1,
GEMIN4, ZNF160, RAB15, TRIM16, DPYSL3, TGFB1, POU2AF1, HNRNPAB, RARRES2, TMEM100, RNF125, ZMYND8, PUF60, GSR, SLIT2, ASPN, PRR11, ARHGAP32, HOXA5, ZNF232, IGFBP6, PARP2, PLPP2, CD74, FBL,
KMT2A, ACP6, MCOLN1, SEMA3C, FBXW12, PLN, FOXO1, SCEL, SPRR3, PRKD2, MREG, CHEK1, FERMT1, HSPA8, MLPH, CHD7, NUP62, ZFHX3, UPK1B, PMM2, MYH11, MDK, HNRNPL, NPIPB3, SDC1,
COL4A5, PFAS, ACTG2, S100A8, CCNA2, ALDH3A1, SMAD3, PROSER1, SULF1, LMOD1, TERF1, KLHDC2, HDGFL3, PLEKHM1, JADE3, ISL1, WFDC2, MYD88, GPRC5A, TBL1XR1, TCF3, DOCK4, LMO3, MAN1C1

Down-regulated or lower (245):
A1CF, ABAT, ACE2, ADK, ADM, AGT, AHI1, AHSG, AK1, ALDOB, AMDHD2, ANPEP, ANXA5, APOA1, APOA2, APOB, APOC2, APOC3, APOM, ARC, ARG1, ASNS, ASRGL1, ASS1, ATF3,
ATP2B1, ATP6V1D, ATP8A1, BAD, BBOX1, BCL11A, BEX1, C4BPB, CALML5, CAST, CCL8, CD83, CDHR5, CDKN1A, CDKN2C, CHAC1, CHI3L1, CHIC2, CHMP4A, CHMP5, CHN2, CKB, CLCN3, CLCN4, CLIC3,
CLTB, COBL, COL6A3, COL9A2, COL9A3, COLEC11, CPS1, CPVL, CRAT, CRISP3, CRYAB, CTH, CXCL10, CXCL11, CXCL8, CYBRD1, CYP26B1, CYP2E1, DDIT3, DDIT4, DKK4, DLK1, DLX2, DNAJB2, DNM1L,
DOK5, DRC9, DSG1, E2F2, ECI2, EDN3, EFHD1, EGR1, EMC7, EMP1, ENPP1, ENPP2, EPHX2, EPS8, FABP1, FABP7, FGF13, FGL2, FMO1, FOLR1, FST, GAD1, GADD45A, GAP43, GAS6,
GATM, GNG12, GOLGA8H, GOLT1B, GOT1, GPC3, GPM6A, GRN, GSTA1, GSTA4, GSTM3, GUK1, HEBP2, HEPH, HERPUD1, HIGD1A, HMGCS1, HMGCS2, HMOX1, HOXC6, HSD17B12, HSD17B2, HTATIP2, IFI27, IFI6,
IFIT1, IFRD1, IFRD2, IL11RA, INHBB, INHBE, IRF8, ISG15, ITM2A, ITPRID2, KANK1, KDELR3, KIF1A, KLF10, KLF4, KLK5, KRAS, LAMP2, LAP3, LGALS2, LGALS3, LGALS4, LMO4, MAFF, MAMLD1,
MAP7, MEP1A, MRPS16, MT1M, MTM1, MYL6B, NCALD, NDUFB5, NEFM, NPR3, NR4A1, NUPR1, NXF3, P4HA1, PADI2, PAN2, PCK1, PCK2, PDE4B, PDLIM4, PDZK1, PDZK1IP1, PEG10, PEG3, PHACTR2,
PIGK, PLAAT3, POSTN, PROM1, PSAT1, PTGDS, PTK2, PXDC1, QPCT, RAMP1, RCAN1, REEP1, RHOBTB3, RTN3, SCGB1D2, SCGB2A2, SDC2, SERPINA1, SERPINA3, SERPINA6, SERPINF1, SERPINI1, SGK1, SHMT2, SLC1A1,
SLC1A3, SLC27A2, SLC2A3, SLC39A14, SLC3A1, SLC4A4, SLC7A1, SNAP25, SNX10, SOX9, SPATS2L, SPINK4, SPRY2, SST, STMN2, SULT1C2, SUN1, TEX2, TFF3, THRA, TIPARP, TM4SF4, TMEM106C, TMEM123, TMEM126B,
TMEM158, TMEM38B, TMEM59, TMSB15A, TNFAIP6, TNFSF10, TPK1, TPPP3, TSPAN5, TSPAN7, TSPAN8, TSPAN9, TWF1, TYMP, UGT2B28, UGT2B4, VNN1, ZBTB18, ZG16, ZIC1

Gene list: Isotretinoin
